Gene list: Sars-Cov-2 Ace2 Interferon-Stimulated Detected GSE148829 1
Species: Mus musculus
Database: Enrichr library RNAseq Automatic GEO Signatures Mouse
Study: GSE148829
Set type: genes differentially expressed between conditions of a GEO RNA-seq study

Up-regulated or higher (250):
Or3a1d, Or2z8, Ifi44, Or52n2b, Or5b12, Gm4784, Or1ak2, Or14c45, Or51a42, Gm5938, Or5al5, Avp, Ralyl, Tgtp1, Gm14878, Mx2, Ca6, Mrgpra18-ps, Tdrd7, Gm7672, Or52ad1, Gad1, Or52ae7, Slfn5, Or8g4,
Ccl12, Rsad2, Rasl10b, Or5p4, Dbp, Phf11a, Gm7291, Dgkk, Ddah1, Ms4a4c, Ifit3b, Or5an11, Cplx1, Bst2, Ifit2, Fbp1, Smim45, Serinc2, Irf7, Btbd35f2, Trpc5os, Fcgr1, Lgals3bp, Or8b56, Xlr5b,
Gm6446, H2ac1, Oas1c, Htr2c, Gm2030, Gm15229, Chgb, Or51i1, Gm4750, Fibin, Acsbg1, Cdr1, Xlr3b, Ddx60, Iigp1, Irgm1, Or52a5b, Spin2e, Gng4, Or4a68, Pgr15l, Rgs20, Oasl2, Nup62cl, Camk2b,
Ifitm3, Gbp3, Or5bs2, Ifi27l2a, Dtx3l, Ifi206, Gfap, Tapbp, Or7a38, Or4s2b, Nsg2, Tex11, Mitd1, Oas1g, 4933427G23Rik, Pwwp4-ps, Xlr4c, TMEM28, Gm8522, Ppp1r14c, Rtkn, Tap1, Phf11d, Lrrc17, Gm21358,
Arhgef9, Actrt1, Gm381, Rigi, Tgtp2, Tnni3k, Mbl2, Rnf213, Ifi35, Gm14813, Helz2, Gm3500, Ifit3, Irf9, Oas1a, Ogfr, Zfp365, Barx2, Akr1c18, Ddn, Or8b1b, Gm15090, Gm8503, Scgb1b27, Dusp9,
S100b, Zbp1, Nrsn1, Trim21, Vmn1r151, Apol9a, Rprml, Igtp, Oas1b, Tmem106a, Kcnmb3, Gm14743, Crisp1, Gm9517, Parp14, Ifi27, Gm3526, Or52l1, Stat1, Elapor1, Gm15014, Parp12, Gbp7, Gm13167, Dhx58,
Zfp36l3, Gm8061, Gm6969, Frmd7, Rasgrp4, Aif1, Usp18, Nmi, Or2ag2, Or51aa5, Or52ab4, Stat2, Vmn1r86, Trim30a, Pwwp4a, Lcn3, Gm26992, Or1i2, Ifih1, C77370, Irgm2, Or56b2, Or52e3, Adar, Trim30d,
Gm9119, 4930516K23Rik, Kdm6a, Trim56, Gbp6, Camk2a, Tmem254, Shisa5, Scgb2b27, Rtp4, Or5k17, RP23-324J18.1, AW011738, Or8u10, Or4d10c, Eif2ak2, Ifit1, Mif-ps, Lmod2, 4930402K13Rik, Rps12-ps20, Ube2l6, Hspa9-ps1, Ifi211, Gm8501,
Hpcal4, Parp9, Gm5931, Gm2066, Kif5a, Oas2, Gm14989, Gm6548, Gm15258, Phf11b, Btbd35f23, Kirrel2, Parp10, Pgp, Or52r1c, Gm6039, Or10g9b, Or7d10, Doc2g, Pcp4, Fxyd2, Nqo1, Gm9051, Gm14352, Acsm4,
Rplp1-ps1, Lcn4, Oasl1, Nlrc5, Mx1, Map2, Apol9b, Or13f5, AC164883.2, Cck, Gvin1, Prkaa2, Baalc, Tlr3, Or5aq1, Oaz2-ps, Slc6a11, Luzp2, Or1j18, Cartpt, Xlr3c, Trib3, Gm14867, Tor3a, Tsnax

Down-regulated or lower (250):
1700020L24Rik, 4921509O09Rik, AB124611, Abca13, AC233742.1, AC234645.1, Acap1, Adam8, Adgrg3, Ahcy, Alox5ap, Ankrd22, Anxa1, Arhgdib, Asprv1, Bpifb3, Calca, Camp, Ccdc167, Cd177, Cd19, Cd300lb, Ceacam10, Cebpe, CH36-169F23.5,
Chi3l1, Chil3, Cimap1a, Ckap4, Cnn2, Coxfa4l3, Cpm, Crispld2, Csf2rb, Cyba, Cybb, Ddx3y, E2f2, Eif2s3y, Elane, Emx1, Fas, Fcnb, Fcrla, Ffar2, Folr1, Fpr1, Fpr2, Galnt2, Glipr2,
Glrx, Gm10051, Gm12425, GM14548, Gm17061, Gm17267, Gm17790, Gm18796, Gm18798, Gm20736, Gm20747, Gm20788, Gm20803, Gm20806, Gm20809, Gm20821, Gm20822, Gm20828, Gm20837, Gm20854, Gm20865, Gm20877, Gm20896, Gm20909, Gm20914,
Gm20918, Gm20946, Gm21064, Gm21118, Gm21292, Gm21638, Gm21719, GM21732, Gm21746, Gm21773, Gm21778, Gm21788, Gm21820, Gm21854, Gm21868, Gm21871, Gm21874, Gm21882, Gm21900, Gm21913, Gm21943, Gm28079, Gm28136, Gm28141, Gm28145,
Gm28146, Gm28171, Gm28179, Gm28253, Gm28270, Gm28303, Gm28328, Gm28330, Gm28396, Gm28423, Gm28506, Gm28533, Gm28649, Gm28766, Gm28788, Gm28819, Gm28840, Gm28844, Gm28917, Gm28956, Gm28958, Gm28969, Gm28990, Gm29159, Gm29178,
Gm29179, Gm29195, Gm29218, Gm29281, Gm29352, Gm29366, Gm29423, Gm29474, Gm29528, Gm29558, Gm29586, Gm29617, Gm29624, Gm29644, Gm3373, Gm33815, Gm3633, Gm3667, Gm3727, Gm38149, Gm4017, Gm4131, Gm8116, Gm8281, Gm8446,
Gmfg, Gpr18, Gpsm3, Gucy1b2, H60b, Hk3, Hp, Hsd11b1, Ifitm6, Igsf6, Ikzf3, Il18rap, Ipcef1, Itgb2, Lcn2, Ldb3, Lrg1, Lrp2, Ltb4r1, Ly6a2, Ly6g, Mcemp1, Mmp8, Mmp9, Mrgpra2b,
Ms4a3, Muc15, Myb, Nat8f3, Ncf4, Nfe2, Ngp, Niban3, Or11g25, Or2t45, Or2w1, Or2w1b, Or4c11c, Or4c122, Or4c31, Or4e1, Or4e2, Or4e5, Or4k37, Or5h17, Or5h22, Or6c1b, Orm1, Padi4, Pax5,
Pilrb2, Pira1, Pirb, Plbd1, Pou2af1, Prss33, Prtn3, Pstpip1, Pygl, Rab44, Rac2, Rag1, Rbmyf2, Retnlg, RP24-229E19.1, S100a8, S100a9, Scgb1c1, Sele, Sell, Septin1, Serpinb1a, Slc2a3, Slc36a2, Sln,
Slpi, Slurp2, Sly, Srsy, Sry, Ssty2, Stfa2l1, Syk, Tac4, Tmem40, Tmem71, Tnfsf14, Tnnt1, Trem3, Uba1y-ps2, Usp9y, Vcam1, Vmn2r-ps11, Vmn2r-ps149, Vmn2r-ps16, Vmn2r21, Vmn2r41, Wfdc21, Zbtb16, Zfy2
